sulfadiazine-5523
Homo sapiens, Harmonizome dataset CMAP Signatures of Differentially Expressed Genes for Small Molecules

Set type: small molecule perturbation
Association: gene-small molecule associations by differential expression of gene following small molecule perturbation
Measurement: gene expression by microarray

Increased expression (99):
- ABCB6 (ATP binding cassette subfamily B member 6 (LAN blood group))
- ABI2 (abl interactor 2)
- ACTN2 (actinin alpha 2)
- ADPRM (ADP-ribose/CDP-alcohol diphosphatase, manganese dependent)
- AKAP7 (A-kinase anchoring protein 7)
- ANTXR1 (ANTXR cell adhesion molecule 1)
- APOBEC2 (apolipoprotein B mRNA editing enzyme catalytic subunit 2)
- ARL4C (ARF like GTPase 4C)
- ATAD5 (ATPase family AAA domain containing 5)
- ATF7IP (activating transcription factor 7 interacting protein)
- ATG16L1 (autophagy related 16 like 1)
- BEGAIN (brain enriched guanylate kinase associated)
- CADM4 (cell adhesion molecule 4)
- CAVIN1 (caveolae associated protein 1)
- CCR1 (C-C motif chemokine receptor 1)
- CDKL3 (cyclin dependent kinase like 3)
- CEP164 (centrosomal protein 164)
- CSN2 (casein beta)
- DCN (decorin)
- DDX17 (DEAD-box helicase 17)
- DKK3 (dickkopf Wnt signaling pathway inhibitor 3)
- E2F5 (E2F transcription factor 5)
- ENTPD7 (ectonucleoside triphosphate diphosphohydrolase 7)
- EXOSC1 (exosome component 1)
- FAM13C (family with sequence similarity 13 member C)
- FHL1 (four and a half LIM domains 1)
- FLT4 (fms related receptor tyrosine kinase 4)
- FRMD4B (FERM domain containing 4B)
- FZD10 (frizzled class receptor 10)
- FZR1 (fizzy and cell division cycle 20 related 1)
- GNG4 (G protein subunit gamma 4)
- GPC3 (glypican 3)
- HECW1 (HECT, C2 and WW domain containing E3 ubiquitin protein ligase 1)
- HLA-DQB2 (major histocompatibility complex, class II, DQ beta 2)
- HMGA1 (high mobility group AT-hook 1)
- HPGDS (hematopoietic prostaglandin D synthase)
- IFI6 (interferon alpha inducible protein 6)
- IFITM1 (interferon induced transmembrane protein 1)
- IKZF1 (IKAROS family zinc finger 1)
- ISL1 (ISL LIM homeobox 1)
- ITPR3 (inositol 1,4,5-trisphosphate receptor type 3)
- JHY (junctional cadherin complex regulator)
- KAT8 (lysine acetyltransferase 8)
- KCNAB2 (potassium voltage-gated channel subfamily A regulatory beta subunit 2)
- KMO (kynurenine 3-monooxygenase)
- KRT17 (keratin 17)
- LAIR1 (leukocyte associated immunoglobulin like receptor 1)
- LAIR2 (leukocyte associated immunoglobulin like receptor 2)
- LAMA2 (laminin subunit alpha 2)
- LILRA1 (leukocyte immunoglobulin like receptor A1)
- LLGL1 (LLGL scribble cell polarity complex component 1)
- LTC4S (leukotriene C4 synthase)
- MACF1 (microtubule actin crosslinking factor 1)
- MAN1A2 (mannosidase alpha class 1A member 2)
- MAPKAPK2 (MAPK activated protein kinase 2)
- NCALD (neurocalcin delta)
- NCF4 (neutrophil cytosolic factor 4)
- NMBR (neuromedin B receptor)
- OGFOD2 (2-oxoglutarate and iron dependent oxygenase domain containing 2)
- OLFM1 (olfactomedin 1)
- OR1D2 (olfactory receptor family 1 subfamily D member 2)
- PARVB (parvin beta)
- PCDHGA10 (protocadherin gamma subfamily A, 10)
- PHC1 (polyhomeotic homolog 1)
- PIK3IP1 (phosphoinositide-3-kinase interacting protein 1)
- PKNOX2 (PBX/knotted 1 homeobox 2)
- PLEKHO2 (pleckstrin homology domain containing O2)
- PNPLA6 (patatin like domain 6, lysophospholipase)
- POLL (DNA polymerase lambda)
- PRB1 (proline rich protein BstNI subfamily 1)
- PRKCH (protein kinase C eta)
- PRKN (parkin RBR E3 ubiquitin protein ligase)
- RUFY3 (RUN and FYVE domain containing 3)
- SCN10A (sodium voltage-gated channel alpha subunit 10)
- SCNN1G (sodium channel epithelial 1 subunit gamma)
- SGCD (sarcoglycan delta)
- SHFL (shiftless antiviral inhibitor of ribosomal frameshifting)
- SIPA1L1 (signal induced proliferation associated 1 like 1)
- SLC15A2 (solute carrier family 15 member 2)
- SLC16A3 (solute carrier family 16 member 3)
- SLC24A3 (solute carrier family 24 member 3)
- SMAD4 (SMAD family member 4)
- SPDEF (SAM pointed domain containing ETS transcription factor)
- SPINK5 (serine peptidase inhibitor Kazal type 5)
- SPTBN5 (spectrin beta, non-erythrocytic 5)
- STX7 (syntaxin 7)
- SYT5 (synaptotagmin 5)
- TBL2 (transducin beta like 2)
- TCP11L1 (t-complex 11 like 1)
- TMEM63A (transmembrane protein 63A)
- TNFRSF9 (TNF receptor superfamily member 9)
- TOP3B (DNA topoisomerase III beta)
- TPMT (thiopurine S-methyltransferase)
- TTC28 (tetratricopeptide repeat domain 28)
- VEGFB (vascular endothelial growth factor B)
- VWA5A (von Willebrand factor A domain containing 5A)
- WNT10B (Wnt family member 10B)
- ZC3H7B (zinc finger CCCH-type containing 7B)
- ZYX (zyxin)

Decreased expression (99):
FAAP100, MICOS10P1, FLRT3, ZNF276, ZNF696, KLK6, H2AC16, TRMT2A, TNFSF9, PRSS22, SLC2A6, CCNL2, TRIP10, ZNF16, SAMSN1, ITPRID2, SLC22A4, TSPAN1, LAMB2, HIVEP1, CTNND2, WDR62, LRFN3, TOLLIP, RAC3,
PLCG2, DYNC2H1, TMEM242, H2AJ, VWA1, DHRS3, RNF122, KCNMB3, CRADD, TARBP1, KCNJ3, RECQL4, TRAF2, MT1HL1, LRP5, MAP9, HOOK2, CBX4, SKI, KYAT1, GCNT1, JRKL, PSKH1, RNF43, TMEM45A,
TCTN2, MTMR12, LRRC8E, PCDHA9, POR, CCDC85C, SMPDL3B, MCOLN3, TUBA3C, VPS39, PTK6, PCNX4, METTL25B, ODF2, ALKBH4, BIRC7, ALG12, UBXN6, SCMH1, PRRG2, POMZP3, RP2, SCUBE2, SUSD4, LRP2,
SLC46A3, ELSPBP1, NT5DC3, HSD17B1, ZDHHC11, APBB3, PITX2, NCAPH, H2BC10, WDR19, VGF, PCSK7, ERN2, FKBPL, NPFFR1, FBXL15, FPGS, KCTD7, GABRB2, PIK3R5, PLEKHO1, ZNF665, SYT17, MSI1
